Organism: Mus musculus
Source: Enrichr library SysMyo Muscle Gene Sets
Set type: genes differentially expressed in disease samples or models against controls
Resource: http://sys-myo.rhcloud.com/

Up-regulated or higher (137):
- 2610028H24Rik (RIKEN cDNA 2610028H24 gene)
- A930005H10Rik (RIKEN cDNA A930005H10 gene)
- Adgre1 (adhesion G protein-coupled receptor E1)
- Aldh1a2 (aldehyde dehydrogenase family 1, subfamily A2)
- Alox5ap (arachidonate 5-lipoxygenase activating protein)
- Anxa2 (annexin A2)
- Apod (apolipoprotein D)
- Aqp4 (aquaporin 4)
- Arf4 (ARF GTPase 4)
- Arpc3 (actin related protein 2/3 complex, subunit 3)
- Asns (asparagine synthetase)
- Atf5 (activating transcription factor 5)
- Atg13 (autophagy related 13)
- Atrnl1 (attractin like 1)
- Baz1a (bromodomain adjacent to zinc finger domain 1A)
- Bmp2 (bone morphogenetic protein 2)
- C1qa (complement component 1, q subcomponent, alpha polypeptide)
- C1qb (complement component 1, q subcomponent, beta polypeptide)
- C1qc (complement component 1, q subcomponent, C chain)
- C3ar1 (complement component 3a receptor 1)
- C5ar1 (complement component 5a receptor 1)
- Casp4 (caspase 4, apoptosis-related cysteine peptidase)
- Ccl8 (C-C motif chemokine ligand 8)
- Ccl9 (C-C motif chemokine ligand 9)
- Cd24a (CD24a antigen)
- Cd44 (CD44 antigen)
- Cd52 (CD52 antigen)
- Cd53 (CD53 antigen)
- Cd68 (CD68 antigen)
- Cdo1 (cysteine dioxygenase 1, cytosolic)
- Cfp (complement factor properdin)
- Ch25h (cholesterol 25-hydroxylase)
- Chac1 (ChaC, cation transport regulator 1)
- Chi3l1 (chitinase 3 like 1)
- Ciao2b (cytosolic iron-sulfur assembly component 2B)
- Clec4a3 (C-type lectin domain family 4, member a3)
- Coro1a (coronin, actin binding protein 1A)
- Cox6a1 (cytochrome c oxidase subunit 6A1)
- Cpne8 (copine VIII)
- Creld2 (cysteine-rich with EGF-like domains 2)
- Cstb (cystatin B)
- Ctnnal1 (catenin alpha like 1)
- Ctss (cathepsin S)
- Ctsz (cathepsin Z)
- Cxcl16 (C-X-C motif chemokine ligand 16)
- Cyp1b1 (cytochrome P450, family 1, subfamily b, polypeptide 1)
- Dct (dopachrome tautomerase)
- Egln3 (egl-9 family hypoxia-inducible factor 3)
- Ell2 (elongation factor for RNA polymerase II 2)
- Enkur (enkurin, TRPC channel interacting protein)
- Fcgr2b (Fc receptor, IgG, low affinity IIb)
- Fcgr3 (Fc receptor, IgG, low affinity III)
- Fgl2 (fibrinogen-like protein 2)
- Fhl1 (four and a half LIM domains 1)
- Fstl1 (follistatin-like 1)
- Fxyd5 (FXYD domain-containing ion transport regulator 5)
- Gas2l3 (growth arrest-specific 2 like 3)
- Gdf15 (growth differentiation factor 15)
- Gm13889 (predicted gene 13889)
- Hmox1 (heme oxygenase 1)
- Iah1 (isoamyl acetate-hydrolyzing esterase 1 homolog)
- Dap (death-associated protein)
- Ifi202b (interferon activated gene 202B)
- Ifi27l2a (interferon, alpha-inducible protein 27 like 2A)
- Ifitm10 (interferon induced transmembrane protein 10)
- Ifitm3 (interferon induced transmembrane protein 3)
- Klhl13 (kelch-like 13)
- Krt18 (keratin 18)
- Lgals3 (lectin, galactose binding, soluble 3)
- Lims2 (LIM and senescent cell antigen like domains 2)
- Lman1l (lectin, mannose-binding 1 like)
- Lrrc59 (leucine rich repeat containing 59)
- Maged2 (MAGE family member D2)
- Man1a (mannosidase 1, alpha)
- Manf (mesencephalic astrocyte-derived neurotrophic factor)
- Medag (mesenteric estrogen dependent adipogenesis)
- Mfap5 (microfibrillar associated protein 5)
- Mpeg1 (macrophage expressed gene 1)
- Ms4a6b (membrane-spanning 4-domains, subfamily A, member 6B)
- Ms4a6d (membrane-spanning 4-domains, subfamily A, member 6D)
- Mt2 (metallothionein 2)
- Mthfd2 (methylenetetrahydrofolate dehydrogenase (NAD+ dependent), methenyltetrahydrofolate cyclohydrolase)
- Ncf4 (neutrophil cytosolic factor 4)
- Nfil3 (nuclear factor, interleukin 3, regulated)
- Myc (Myc proto-oncogene, bHLH transcription factor)
- Npl (N-acetylneuraminate pyruvate lyase)
- Nppb (natriuretic peptide type B)
- Nudt4 (nudix hydrolase 4)
- Ostc (oligosaccharyltransferase complex subunit (non-catalytic))
- P2ry6 (pyrimidinergic receptor P2Y, G-protein coupled, 6)
- Pabir2 (PABIR family member 2)
- Pacrg (PARK2 co-regulated)
- Pcolce (procollagen C-endopeptidase enhancer protein)
- Pdpn (podoplanin)
- Pla2g5 (phospholipase A2, group V)
- Plekho1 (pleckstrin homology domain containing O1)
- Plk2 (polo like kinase 2)
- Pmepa1 (prostate transmembrane protein, androgen induced 1)
- Popdc3 (popeye domain containing 3)
- Postn (periostin, osteoblast specific factor)
- Prr13 (proline rich 13)
- Prss23 (serine protease 23)
- Rcan1 (regulator of calcineurin 1)
- Rgs19 (regulator of G-protein signaling 19)
- Rtn4 (reticulon 4)
- S100a10 (S100 calcium binding protein A10 (calpactin))
- Sdf2l1 (stromal cell-derived factor 2-like 1)
- Serp1 (stress-associated endoplasmic reticulum protein 1)
- Serpina3n (serine (or cysteine) peptidase inhibitor, clade A, member 3N)
- Serpinh1 (serine (or cysteine) peptidase inhibitor, clade H, member 1)
- Sfrp1 (secreted frizzled-related protein 1)
- Spp1 (secreted phosphoprotein 1)
- Sh3pxd2b (SH3 and PX domains 2B)
- Shisa4 (shisa family member 4)
- Gda (guanine deaminase)
- Slc41a2 (solute carrier family 41, member 2)
- Socs3 (suppressor of cytokine signaling 3)
- Srxn1 (sulfiredoxin 1 homolog (S. cerevisiae))
- St3gal5 (ST3 beta-galactoside alpha-2,3-sialyltransferase 5)
- Stk39 (serine/threonine kinase 39)
- Sulf2 (sulfatase 2)
- Thbs1 (thrombospondin 1)
- Timp1 (tissue inhibitor of metalloproteinase 1)
- Tlr4 (toll-like receptor 4)
- Tmem176a (transmembrane protein 176A)
- Tnfaip6 (tumor necrosis factor alpha induced protein 6)
- Tnfrsf12a (tumor necrosis factor receptor superfamily, member 12a)
- Lcp1 (lymphocyte cytosolic protein 1)
- Trib3 (tribbles pseudokinase 3)
- Tspo (translocator protein)
- Tubb6 (tubulin, beta 6 class V)
- Tyrobp (TYRO protein tyrosine kinase binding protein)
- Uchl1 (ubiquitin carboxy-terminal hydrolase L1)
- Uck2 (uridine-cytidine kinase 2)
- Ucp2 (uncoupling protein 2 (mitochondrial, proton carrier))
- Vim (vimentin)
- Wfdc17 (WAP four-disulfide core domain 17)

Set: MGS779 Murine age13wk heart beta1 Arg389 transgenic v WT GSE11887
Study: GSE11887
